GPR37 knockdown 96h A549
Homo sapiens, Enrichr library L1000 Kinase and GPCR Perturbations

Set type: genes differentially expressed after knockdown, knockout, mutation or overexpression of the named gene
Resource: https://clue.io/

Up-regulated or higher (300):
NXPH3, ATP10D, CDK7, RPS24, REX1BD, DGCR5, ANKRA2, H6PD, NPR3, EPS8L1, TPMT, PCDHA10, GCKR, LRRC37BP1, LOC729164, NF1, CACNA1B, HEATR1, CD2BP2, RHO, KCNK10, CALCOCO2, NOP16, LILRB5, AIPL1,
CCKAR, RGS6, KRT8, ZNF749, SLC7A4, KCNJ5, KSR1, CSF3, POP7, ETFDH, TNP2, MGAT3, SYT12, LOC100134713, ADAM5, FLJ20712, CCL11, SAMD14, OSGIN2, FAM153A, TBX5, ZNF214, REM1, SLC52A1, TRAPPC2L,
SLC12A4, NUDT2, DAP3, TG, RPS10, RNASEL, TMEM238L, VPS9D1, PCDHA9, TAOK2, NELFA, FOXG1, SLC4A1AP, KIR2DS4, SQSTM1, TMPRSS5, BMP7, CPN2, OR2W1, DUSP9, UBOX5, ERN1, COL6A1, MAU2, QRICH1,
NCOA3, FAM8A1, LOXL3, CNTFR, UNC45A, SLC4A5, DLG4, KCMF1, EFNB1, ENTREP2, CDC14A, CLDN5, LOC100288594, PRCP, POFUT2, EEF1A1, AVPR2, MAP3K10, CACNA1E, DAXX, POLG, GAS8-AS1, HPS6, SSTR3, PROP1,
PAPOLA, NEU3, CRYZL1, SPIN2A, NPLOC4, MTRF1L, RNF185, PROS1, KL, ATP6AP2, CCDC57, TSSC4, IBSP, LAMTOR5, NECAB2, CLSTN3, SNAI1, ADNP2, UBQLN4, EXOC3, DIPK2B, TACR2, UGGT2, FUBP3, IZUMO4,
ZNF407, H2AC4, MICU2, CTAGE11P, DRICH1, ZCCHC2, ARVCF, KDM6B, PTPRG, LIN37, VAV2, FBXW10B, DGKZ, MBD5, PDZD7, TFEC, RAB20, TRIP11, LRRC15, METTL1, RPS19, LBX1, SLC66A3, JPH2, RHEB,
MTRF1, NFE2L1, KRT83, INSIG1, LCOR, PWP2, RALGAPB, AGAP2, TRMU, LGALS14, CAMKV, TUBGCP2, LRRC36, ADARB1, CYP4F11, APC2, MAPKAPK3, LYRM1, GEMIN7, LOC100130354, FAM186A, TGIF2, KANK1, CELA3A, ANO2,
CDC42EP2, FTH1P5, EGF, AFP, PDE1B, SSH3, TRIM23, ECE1, GNL3, GGA2, VRTN, JUNB, PKNOX1, SIGLEC8, S100A1, RABGGTB, NCAPH2, SLC6A7, TMEM127, LOC440792, SERTAD3, TMSB4Y, ESS2, ZSCAN5A, ZNF217,
FBXO22, H4C2, SUPT7L, RAP1GAP2, TONSL, OCEL1, ZSCAN2, NR4A1, TRPM1, FLJ13224, HRH3, TPT1, CIDEA, SMG7-AS1, COQ8B, OXCT2, CXCR5, LATS1, ZNF446, EML2, MAPK14, C19orf73, ZNF668, TAF1, MICA,
SAMD4B, TTYH1, LPCAT3, ITPKA, PRSS22, WIF1, PDGFD, GPR68, DRP2, MST1, TYMP, ZNF614, BTK, LOC100130741, SAA3P, SIL1, ZNF76, FLVCR2, PVT1, DOC2B, PMFBP1, MAP1A, GPR176, PRKCG, PKD2L1,
HR44, PKD2L2, OR2F1, KLHL23, PCDHGB5, POU3F4, UNC50, PCDHGA11, ZNF79, UCP1, RTF1, SLBP, RPS6, RPS3A, CNOT4, CAPN2, CCDC88A, SMC3, RGN, POM121L2, MPPED1, KIF25, JAK3, GPR137, LTB4R2,
ZBTB22, IFNA6, EEA1, NCOA1, EFR3B, HRH2, MCFD2, GPR21, YIPF4, OR3A2, LCN1, DOP1A, CASP5, VGLL1, MAPK8IP2, LOC100093698, INSRR, A4GNT, SLC22A13, LOC400084, LLPH, ARSD, IL12RB1, ALX3, TXNL1

Down-regulated or lower (300):
ABCA3, ABHD17B, ADAM19, ADAM20, ADRA1B, ADRB3, AGA, AHI1, AHNAK, AKAP6, AMH, ANP32A, ANXA1, APOBEC2, ARHGAP19, ATP6V0A4, ATR, AURKA, AURKB, AURKC, AXL, AZGP1P1, BCOR, BEST2, BIRC5,
BLMH, BORCS6, C1orf159, C22orf46P, C2orf42, CAMSAP1, CASQ2, CCT7, CD247, CD27, CD6, CD8A, CDC20, CDC6, CDK3, CENPA, CENPN, CEP76, CHAF1A, CHML, CLCNKB, COPS3, COQ3, CPE, CS,
CSNK1G2, CUL2, CUZD1, CWF19L1, CXCL3, CYB5R2, DEPDC1, DLGAP5, DNAH17, DNAJC11, DSG1, DTX2, EDC3, EDIL3, EDNRB, EGOT, EHD1, ELAVL1, ELOVL2, EMC1, EPHX3, EPX, ERAL1, ERP44, ETAA1,
EXOSC2, FAM120A, FAM163A, FAM216A, FANCI, FGF2, FLOT2, FNBP1L, FOXE3, FSHR, FUS, FUZ, GAB1, GABRA3, GBX2, GCGR, GGT1, GIMAP6, GNAS, GPN1, GPR25, GPRASP3, GRAP2, GRK2, GTF3C4,
GTSE1, GYS2, H2AC14, HAS2, HAVCR1, HGH1, HIPK3, HNRNPH1, HNRNPL, HNRNPUL2, HRAS, HROB, HS3ST1, HSD17B11, HSD17B14, HSPA8, HSPB1, IFNGR2, IHH, IL26, IL36G, IL4, ILF3, INA, IRGC,
ITGAE, JPT2, KCNMA1, KCTD7, KDM4A, KDM5B, KIAA0408, KIF14, KIF22, KLF8, KRT3, LARGE1, LINC00342, LOC257152, LOC399491, LOC57399, LRRC61, LSM3, LZTS1, MAP3K4, MAT2A, MBL1P, MBNL1, MCM5, METAP1,
METTL13, MEX3D, MIF, MIS18A, MLEC, MLL4, MORC1, MRPS34, MSH6, MUTYH, MVB12B, MYH15, MYO6, MYOC, NABP2, NAGLU, NAIP, NASP, NBPF10, NCAPG2, NCLN, NELFB, NFYC, NHEJ1, NIN,
NIPAL2, NIPSNAP1, NIT2, NOS1AP, NPAS3, NRP1, NSG1, NUP205, NUP50, NUS1P3, ODF1, OR1A1, ORC2, OSBPL10, OTUD7B, OXR1, P2RY10, PAFAH1B1, PAN2, PAQR5, PARD3, PARP6, PCBD1, PCDHB6, PDE1C,
PDLIM7, PLA2G3, PLA2G4A, PLEKHM1, PLK4, PLXNB3, POLA2, POLR2L, POLR3D, POLR3F, PPIL2, PPRC1, PRAMEF11, PREB, PRMT1, PSAP, PSD4, PSG1, PSMB5, PSMD9, PUF60, RAB11FIP5, RAB3B, RAB5C, RAB8A,
RALGPS1, RAP1GDS1, RARG, RASSF7, RASSF8, RBBP9, RBM14, RBM4B, RFC2, RFPL1S, RNF121, RNPS1, ROS1, RPA1, RPIA, RPN1, RRM1, RXYLT1, SACS, SENP3, SET, SETBP1, SGPL1, SIM2, SIT1,
SKP2, SLC15A3, SLC22A7, SLC37A4, SLK, SMC2, SMYD5, SNX7, SOX30, SPAG5, SPDEF, SPDL1, SPP2, SPRYD7, SRD5A3, SRSF1, ST8SIA2, ST8SIA3, STAMBPL1, STIL, STK39, SUV39H1, SYNGR3, TBC1D29P, TCF3,
TERF1, TLL1, TMEM176B, TMEM222, TOLLIP, TP53, TRAIP, TRAT1, TRIM14, TRIM36, TRIP10, TUBA1C, TXNRD1, TXNRD2, UNG, UTP20, WDR1, WDR62, WRAP53, WSB2, ZBTB7C, ZNF532, ZNF609, ZNF613, ZXDC
